Acetaminophen-486 mg/kg in Corn Oil-Rat-Liver-1d
Rattus norvegicus, Enrichr library DrugMatrix

Set type: genes differentially expressed in rat or human cells and tissues after a compound
Resource: https://ntp.niehs.nih.gov/drugmatrix/

Up-regulated or higher (304):
Adi1 Abcc3 Psmc4 Mst1 Rps20 Abhd8 Manba Puf60 Sec11c Nme2 Sephs2 Macroh2a1 Acsl4 Cops6 Cd302 Ttn Gclc Mrps12 Cops4 Ugdh Cyb5a G0s2 Gsr Prps1 St3gal6
Nqo1 Pitrm1 Atp5po Tmed10 Rpl10a Hnrnpk Me1 Ugp2 C17h6orf62-ps1 Psat1 Sod1 Srsf5 Tmem205 Anp32e Ndufb7 Sult1b1 Emc3 Mat1a Akr1d1 Mrpl18 Emc10 Pum3 Angel2 Psme1 Clpx
Gmppa Tprg1l Cyp2c22 Eif2s2 Lamp1 Creld2 Csad Eif4e Rps6 Rps8 Rps19 Tceal9 Tfrc Pah LOC685548 Rpl21 Ddc C5h1orf210 Kdelr2 Avpr1a Rnf139 Hrg Acaa1b Sult1a1 Cisd3
Sult1e1 Ces1c Herpud1 Dnajc15 Cyp2e1 Slc3a2 Gars1 Psph Swi5 Timm23 Mrnip Dram2 Mbl1 Aifm1 Pdia3 Slc22a1 Sod2 Lars1 Srek1ip1 Pgrmc1 UGT1A6 Mif Tmem97 Rps17 Rps5
Lyve1 Rbis Tcp1 Hddc3 Sptbn1 Haao Mtss1 Uso1 Sar1b Rbm25l1 Cyp2c6 Afg3l2 Fam111a Erp29 RGD1565157 Yars1 Osbpl9 Insig2 Fkbp11 Mrps27 Clpp Slc25a33 P4hb Ephx2 Akr1a1
Ostf1 Gstm1 Gsta3 Mrpl17 C8b Ahcy Dusp11 Mrpl28 Pnpla2 Vdac3 Gsap Nsun2 Fasn Mrpl50 Ugt2b15 Pitpnb Glyatl2 Usp3 Gstp1 Timm13 Pmpca Psmc1 Wdr18 Tuba1b Fmo1 Slc10a1
Npm1 Rsl1d1 Sdf2l1 Gemin6 Ung Psmb7 Tm9sf2 Hikeshi Atp6v1c1 Tmed7 Psmb3 Rps3a Mrfap1 Tcea3 Hspe1 Ppp1cc Clk4 Cdc42 Pgam1 Lig1 Abcb6 Tmem179b Hmgcr Usp5 Nit2
Fam162a Tram1 Hprt1 Slc2a2 Apoe Snrnp25 Dctpp1 Eif3h Ppa1 Fahd2a Mcrip2 Ccdc47 Acy1 Uox Tmed9 Pcsk6 Atp6ap2 Hsd3b7 Ap2m1 C18h18orf32 Exosc4 Mgmt RGD1309362 Unc50 Polr2i
Gstt3 Gclm Sccpdh Gsta2 Myd88 Cavin3 Pnpt1 Ran Sparc Ndufb5 Dars1 Ipo7 C1qbp Bkgd Hadh Mgst1 Timm8a1 Rexo2 Mmp15 Rpsa Dnajc3 Tmed2 Slc40a1 Fmo3 Alb
Creg1 Tsku Reep6 Akr7a3 Nupr1 Odc1 Slc37a4 Fam98a Ciapin1 Ak2 Rpl32 Gbe1 Serp1 RGD1563521 Scarb1 Ndufv2 Cpt1a Yrdc Bzw1 Hmgn1 Fth1 Actl6a Xirp1 RGD1564906 Tubb5
Smim14 Spc24 Ptgr1 Stmn1 Cox7a2l Pdia4 Ubl4a Naxe Samm50 Cd14 Pmvk Nipsnap1 Isyna1 Tubb4b Eif2s1 Cdk9 Mrps25 Tarbp2 Furin Gnpnat1 Acad8 Rack1 Pon2 Zfp189 Cdv3l1
Ephx1 Spcs3 Atp1b1 Sec11a Nedd4 Txn1 Sc5d Slc16a1 Zfp36l1 Cdk1 Psmd11 Mtarc2 Srm Cmbl Gc Snrpel1 Nsa2 Fkbp1a Pemt Psmd13 Emg1 Pfkfb1 Iars1 Adh1c Cycs
Apoa2 Hspb8 Nedd8

Down-regulated or lower (296):
Aadat, Abca8a, Abcb11, Abcc2, Abcc6, Abhd2, Abi1, Acaa2, Acadl, Acadm, Acadvl, Acly, Acox2, Acsl1, Acss2, Adipor2, Adora3, Adtrp, Agt, Akr1c14, Alcam, Aldh3a2, Aldh6a1, Amacr, Ang,
Apcs, Apoa1, Apoa5, Apoc1, Asgr1, Asgr2, Asic3, Tat, Atp5f1a, Atp5mc1, Atp5mc2, Atp5mf, Azgp1, Baat, Banf1, C10h5orf15, C1qa, C1qb, C2, C3, C4bpa, C4bpb, Ca3, Capn15, Carhsp1,
Ccl6, Cd74, Cdc50a, Cdo1, CES5, Cfi, Chpt1, Chst10, Cib2, Cideb, Cisd1, Clp1, Clta, Cmpk1, Comt, Cops9, Cox5a, Cp, Cpb2, Crot, Csrp1, Ctdsp1, Cth, Cxcl12, Cxxc5,
Cyp2c11, Cyp3a18, Cyp3a23-3a1, Cyp4f6, Cyp51, Dapk1, Ddx6, Decr1, Dennd2b, Depp1, Dgat2, Dhtkd1, Dnase1l3, Dpyd, Dpys, Dus1l, Ebp, Ebpl, Echs1, Eci3, Eef2, Ehhadh, Ei24, Eif5, Elp2,
Ethe1, F10, Faap24, Fads1, Fads2, Fbp1, Fgb, Fyttd1, G6pc1, Gamt, Gckr, Gda, Ghdc, Gjb1, Gk, Glod5, Gls2, Glul, Gnmt, Grhpr, Hacl1, Hadhb, Hal, Hao2, Hectd1,
Hhex, Hibadh, Hmga2, Hmgcs1, Hp, Hsbp1, Hsd17b2, Hsd17b6, HSD3B, Hspa5, Ibsp, Icam1, Inhbe, Insyn1, Isca2, Itih3, Itih4, Katnbl1, Kcna2, Kmo, Kmt2b, Lamp2, Lcat, Ldha, Ldhal1,
Lipc, Lman1, LOC120101643, LOC120102456, Lrp6, Maob, Map2k5, Marchf6, Mcee, Mgat3, Mgat4b, Mpc1, Mrpl15, Mrpl43, Mrpl9, Mrps16, Mrps5, Msmo1, Mtarc1, Myh9, Napa, Naxd, Ndfip1, Ndufa3, Ndufb11,
Ndufb8, Ndufs7, Nfe2l2, Nipsnap3a, Nit1, Nlgn2, Nme3, Notch2, Npc2, Nptxr, Nr1h3, Nr1h4, Nrep, Nsdhl, Nt5e, Oaf, Osgin1, Otc, Pabir1, Pacc1, Papss2, Pccb, Pck1, Pecr, Perp,
Pfdn1, Pfdn5, Pgap6, Pgrmc2, Phb2, Pigr, Pklr, Plaat3, Plbd2, Pld2, Plg, Plpp3, Pnrc1, Pon1, Popdc2, Ppdpf, Prdx1, Prdx2, Proc, Prph, Psma5, Psmb4, Pts, Pttg1ip, Pxmp2,
Rai14, Rarres2, Rbp1, Rcbtb2, Rcl1, Retsat, RGD1565889, Rida, Rnase4, Rnls, Rpl10, Rpl12, Rpl23, Rpl29, Rpl39, Rpl6, Sdhd, Selenof, Selenop, Serpina10, Serpina11, Serpina3c, Serpina3m, Serpind1, Serping1,
Serpini2, Sert1, Slc19a2, Slc22a18, Slc25a20, Slc25a25, Slc25a30, Slc38a3, Slpi, Smad5, Smpd1, Son, Spon2, Spp2, Sqor, Srd5a1, Srrm2, Stac3, Stt3b, Suclg1, SULT1C1, Sult2a1, Tacr1, Tagln2, Tars1,
Tbca, Timm10, Tm4sf4, Tmem150a, Tmem176a, Tmem256, Tmub1, Tpt1, Tspan12, Upb1, Uqcrc2, Urah, Vegfa, Vkorc1, Vps29, Vps51, Vtn, Wbp2, Wfdc2, Zfand6, Znrf1
